# AD-42-US78_10uM

Organism: Homo sapiens
Source: Harmonizome dataset NIBR DRUG-seq U2OS MoA Box Gene Expression Profiles
Set type: drug perturbation
Association: gene-drug perturbation associations by differential expression of gene following drug perturbation
Measurement: gene expression by RNA-seq

Dose=10uM, Isoproterenol, beta-Adrenoceptor Agonists targeting ADRB1, ADRB2, ADRB3 (Novartis, 3779)

Increased expression (122):
LSM7, ATP6V0B, MYL6, RPL18A, UQCRQ, VIM, RPL18, LGALS3BP, CDC20, FKBP1A, RPL28, TNNI3, SELENOM, THOC6, CRYAB, PSMB5, VAPA, NDUFS4, ID3, TIMP1, IFITM3, NNMT, PGP, COX8A, COX7C,
RNF114, UBC, RPS21, CST3, C12orf57, UXT, PHPT1, MYL2, SSR4, KISS1, ROMO1, SCARA3, SAA2, HDAC5, NDUFA11, MT2A, C11orf24, LGALS1, MYL12B, SF3B6, TMEM160, PPIB, MYH7, TGM2, GUK1,
FAU, ECI1, NDUFS7, SMIM29, IFITM2, INSL4, RPS9, C19orf33, PKIG, PSMB3, SLC3A2, KRT17, MFAP5, CD63, IFI27L2, POLR2I, GSTO1, AKR1A1, FES, VPS28, BEX2, CKB, RPL35, SCG5, NAA38,
ETHE1, PRAF2, ZNF593, GAPDH, TMBIM6, DPM3, PSMB2, RPS29, RPLP2, SF3B5, COX14, ARPC4-TTLL3, URGCP-MRPS24, RPS15, AGTRAP, KDM5B, ISG15, CD59, EIF3K, CCT2, POLR2L, TMEM205, NPC2, UQCR11, ITGB5,
KRTCAP2, NDUFA13, PTP4A3, MRPL41, CNPY2, RPL12, SNU13, PTPMT1, SCO2, KRT18, PSMA3, TSTD1, ENO3, TM4SF1, MYL12A, MAGED1, UBB, SLC2A3, PPDPF, DCXR, PFN1, RANBP1

Decreased expression (163):
NCBP2, R3HCC1L, FANCC, TYW2, YBX3, PORCN, ARL4C, EHD1, ADGRL1, PBX3, MRGBP, DNAJB1, HNRNPAB, SUMO2, C6orf62, GANAB, GNB1, HNRNPR, EIF3I, PFDN1, AVL9, EEF2, PTMA, GTF3C4, MAPRE1,
SIN3B, RNPS1, SVBP, SH3BP5, SLC7A8, SRPX2, TARDBP, MARCKSL1, KANSL3, DNAJC5, ITGA5, BCAT1, AEN, RMND5A, UNC119B, CALB2, CHKA, ATXN7L2, PHKB, FAM107B, GALNS, TPM1, CENPL, FAM185A, RANBP10,
ARHGAP29, PTPRM, ESYT1, TTC17, PWWP3A, TOR1AIP1, HIPK1, RCC1, TBC1D20, TXNRD1, HMX2, KLHDC4, PCBP1, VAT1, SMAD2, RBFOX3, SLC35B1, NDUFAF8, SNAPC1, SRBD1, RAB3GAP1, NUDT15, PRAME, EEF1A1, TLNRD1,
HJURP, TTL, NPIPB5, PRNP, POLR1B, CLDN4, KRT75, ZNF529, SSU72, FGFR2, LGALSL, CCDC9B, LIMS1, FUBP1, TDRKH, MTCH1, SRSF10, AP5Z1, ARHGDIA, JPT1, CGREF1, SERPINE2, HNRNPA2B1, CDK4, RWDD2B,
ZFP64, AHCY, USP39, TPT1, PDLIM1, RNF135, SOWAHC, NT5C2, PTPN2, RTF2, RNASE3, ATPAF1, MICU1, FKBP4, KLK6, MOB3A, CBFA2T2, SOCS1, CYB5B, CEP95, UBL4A, CS, VCP, RPS6KB1, DDX5,
SAE1, HSF1, TPST1, SNRNP200, HABP4, ELP2, ZNF318, NADK, SLC25A26, DIP2B, MYO9A, BNIP1, CEBPB, GAR1, NDN, ZC3H7B, WDR27, ING5, ASXL1, CDKN2C, THRAP3, LITAF, LONP1, ELOVL6, HTRA2,
YJEFN3, STK24, GNAZ, HOXA11, CCNL2, SPARC, CNDP2, DPYSL3, DCLRE1B, LIN9, SERBP1, ADD1, KMT2E

Link: https://pubchem.ncbi.nlm.nih.gov/compound/3779
